# EWSR1 KD human GSE27524 sample 1593

Organism: Homo sapiens
Source: Enrichr library Gene Perturbations from GEO
Set type: genes differentially expressed after knockdown, knockout, mutation or overexpression of the named gene
Resource: http://www.ncbi.nlm.nih.gov/geo/

Up-regulated or higher (296):
DKK1, EPS8, DLX2, ZFP36L2, COL5A2, LARP6, ZNF423, ATP2B4, TLE4, HDAC5, MT1X, FBN1, C1R, KIFAP3, SLC2A3, ATP2B1, PPFIBP1, FLRT1, PLK2, TRIB3, PPP1R9A, TRAF3IP2, KCNMB4, ZCCHC24, TLE1,
TMEM45A, QPRT, MFAP4, TDO2, AFDN-DT, SASH1, VLDLR, KLHL24, SORL1, CLIP3, PLA2G4A, SOX9, TENM3, MEF2C, ADM, NUPR1, HMGCL, ANO10, TRIL, UBE2H, SPRY1, AHNAK2, SUPT3H, TGFBI, RGS16,
TFAP2B, OLFML2A, IL10RB, PDGFRB, PLAT, UNC5C, HEY1, STC1, ARMCX1, COL3A1, SOSTDC1, NYNRIN, FAM114A1, TIMP4, IFI44L, BBOF1, FRMD4A, LOC730101, ZFHX4, ORAI3, TGFB1I1, CXCL12, IFIT1, ARSJ, COL11A1,
FILIP1L, SELENBP1, HMGCS1, OPTN, PDLIM1, PIP4K2A, TMEM100, MME, THSD7A, COLEC12, MT2A, IRF2, SPATA20, TCP11L1, PIGV, PEG10, RPS6KA5, SLC17A5, ABHD4, TLE2, TSPAN31, NREP, TRAM2, TCF7L2, FOXC1,
ITGA4, EYA1, TSC22D1, TPK1, ANGPT1, PRPH, CTH, PCK2, GPNMB, IGFBP5, DPYD, ROR2, CALD1, BGN, MYLK, CREB3L1, DAAM2, DDX60, HEBP2, APH1B, KAT6B, PITX2, GEM, PDGFRA, PLAC1,
FAP, DDIT4, CHAC1, FAR2, NEFL, ZIC1, DIAPH3, SCD, PHLDA1, PNRC1, MANBA, GAS2, COL1A2, RBMS3, DNAH7, TRO, CXCL14, ANKRA2, SLC2A14, NEFM, PTX3, PALLD, SULT1E1, TM7SF2, CLU,
ARHGAP29, SH3BP5, C14orf132, SRBD1, ITGA6, MAP3K7CL, FDFT1, ARHGAP44, NBEA, HOXB13, IL11RA, ADGRL2, PTGS2, PCTP, RPS6KA2, RIN2, EHD3, ERMP1, TRPS1, PSD3, LYRM9, LIPA, JUP, MOSPD2, MYO18A,
GDF15, PPP1R26, HS1BP3, GNAI1, INSIG1, SOBP, NUDT6, SMAD3, SPATA7, NR3C1, SLAMF1, RHOBTB1, MXD4, SPRY2, CHST2, NID2, EMCN, C1orf54, ZBTB38, DNAJC15, FOXO1, PAX6, LOX, PIR, RFTN1,
P4HA2, PLD1, NES, TYRP1, ITPR1, RGS20, PLAU, ZNF571, FAM110B, S100A10, CYP1B1, RUNX1T1, BEND5, SDC2, GSDME, MSRB2, NDNF, DDIT3, SREBF1, OSR2, ZKSCAN7, PPP1R3C, SYT11, ADD3, NEDD9,
CUL7, VCAM1, LRP10, TMEM14A, ENC1, GUCY1A2, STK17B, ENOX1, CCNG2, SEMA3A, TGFBR3, NKX3-2, CRABP1, TSPAN5, GSTT1, COL6A3, C11orf71, MARCKS, DNAJB2, ANKRD13C-DT, TCIM, DAB2, INHBE, MYLIP, RFX3,
FERMT2, ZSCAN26, MCTP1, LGR4, TPCN1, NBR1, ANXA4, ZC2HC1A, GALT, NIT1, TTLL1, KANSL1L, TMEM187, IFT70A, INPP4B, TGFB2, PI15, GSE1, TCF7L1, KDM5B, H2BC21, LRRC17, ZNF804A, CDC42EP3, RAB8B,
SNAI2, NUAK1, H1-0, RGS5, DZIP3, SPATA6, SPARCL1, SAT1, SIGLEC15, SSBP2, ARID5B, TFPI, DCLK1, BMP5, EMP1, CRABP2, WBP1L, ASNS, CA12, MICAL1, MEIS2

Down-regulated or lower (304):
GINS3, CMPK1, ORC1, ABTB2, IFRD2, DDX52, NLGN4X, EPB41, IDH3A, ATP1A1, POLR1G, EXOC6B, KMO, RUBCNL, RRP7BP, ZBTB16, MRTO4, NKX2-2, DGKG, GRK5, CDH8, PALS1, NR4A3, C7, WDR76,
FANCA, EXOSC4, SOX2, PLAGL2, FASTKD5, YPEL5, ADRB3, POLD3, E2F1, ZNF239, CTPS1, BCL7A, NUDT11, H2AC6, SMA4, PARM1, SNHG3, SNHG17, PKMYT1, HELLS, EGR1, PRR5L, NOP2, DBNDD2, GUSBP15,
POLR3K, CCND1, IGF1, SLC25A32, MCM3, GEMIN4, SLC24A3, FHL2, POP1, DAPK2, KLF2, EGR2, NPY5R, TBC1D5, EFNB2, BID, CLUL1, PWP2, FGF13, FEN1, PAX9, UTP20, FOS, SLC26A2, NIP7,
SACS, MYC, PKP1, SSX2B, STEAP1, JCAD, URB2, KALRN, AUNIP, CADPS2, BRIP1, CHRNA5, RCL1, MARCHF1, KLHL21, TEAD4, SDC4, NFATC2IP, E2F5, DDX11, MIR22HG, TFEC, PTGER3, DHRS2, CCNE2,
BYSL, OSBPL3, RPP25, RRM2, CDC6, IL1RAP, ID2B, RPA2, POLQ, RCOR1, XPO4, DCTPP1, TRIB1, KDM7A, CDCA4, PNO1, GNA14, CDT1, PCSK2, CCNE1, NAA15, BCL11B, SIK1, ALPL, SMAGP,
MCM4, DUSP26, RRS1, DCLRE1A, SHISAL1, AEN, EGR3, ABHD3, TXNIP, SCML1, TXLNG, KCNN1, RUNX3, RAP1GAP, ADAMTS1, TFDP1, WT1, CEP85, PYCR3, TPSB2, MYBBP1A, RFWD3, MAFF, CLDN1, RFC3,
NPY1R, CHAF1B, MMP10, NUDT15, FADS3, SLCO5A1, CSPG5, PUS1, LETM1, TRPM4, IRX5, MYOM2, KIFC3, FOSL1, RRP9, REEP1, SH2B3, SLBP, CLSTN2, GCH1, GYG2, RHOH, POU4F2, BRIX1, DAB1,
DYNC1I1, DTL, CLN6, TWNK, CHN2, CD83, NKX2-5, RIBC2, SYNC, F3, TOR1B, FEV, PRKCB, LBH, NPR3, XRCC3, GLCE, PAPPA, EEF1E1, PPP1R1A, NEDD4, FGFR3, FZD1, TIPIN, HTR1F,
TNFRSF12A, ARC, DDX21, ADRA1D, SLC5A6, SLC7A6, FCHSD2, SKP2, ETS2, NUP58, CER1, CAMTA1, NT5DC3, SH3PXD2A, TTC13, GRPEL1, CDC25A, KDSR, KRT18, TIMM50, PUS7, TTLL12, MRS2, ST8SIA5, NR0B1,
RNF125, PNP, USP36, PMM2, FAT4, SRSF6, CLN8, TEDC2, DKC1, POLA1, SLC29A1, RAMP1, HSPA4L, SLC11A2, CACNB2, FAS, PEG3, MYO10, SUV39H2, NOL6, LRRC8B, YRDC, POU4F1, BAMBI, ID2,
KIT, FUT9, GRWD1, CXCR4, PDSS1, FLI1, CHAF1A, PPIF, UNG, ZNF551, CDC45, UAP1, THEM6, OSTM1, KHK, SMG5, PADI2, LYRM1, NUP50, PPAN, MSC, EXOSC9, STEAP3, TRIM9, HK2,
CALCB, MYB, ZXDC, SGK1, MCMBP, C9orf40, GFRA2, USB1, NOLC1, LOC642846, PCDH8, DCLRE1B, AKAP8, PPRC1, CCDC86, EXO1, SLC35F2, SNORA21, MCM10, MCL1, PCDH11Y, RRP1, RIPK4, MGAT4C, ASF1B,
TNFRSF21, CAPN15, CALML4, UBE2G2

Study: GSE27524
